# trichostatin A-1785

Organism: Homo sapiens
Source: Harmonizome dataset CMAP Signatures of Differentially Expressed Genes for Small Molecules
Set type: small molecule perturbation
Association: gene-small molecule associations by differential expression of gene following small molecule perturbation
Measurement: gene expression by microarray

Increased expression (99):
- AAGAB (alpha and gamma adaptin binding protein)
- ACOT7 (acyl-CoA thioesterase 7)
- ACSL4 (acyl-CoA synthetase long chain family member 4)
- ADCY2 (adenylate cyclase 2)
- AGPAT1 (1-acylglycerol-3-phosphate O-acyltransferase 1)
- AKAP13 (A-kinase anchoring protein 13)
- ANKRD46 (ankyrin repeat domain 46)
- ASPH (aspartate beta-hydroxylase)
- ATG2A (autophagy related 2A)
- CACNG4 (calcium voltage-gated channel auxiliary subunit gamma 4)
- CALU (calumenin)
- CD70 (CD70 molecule)
- CLCN7 (Cl-/H+ antiporter 7)
- CPM (carboxypeptidase M)
- CTRL (chymotrypsin like)
- CYP2D6 (cytochrome P450 family 2 subfamily D member 6 (gene/pseudogene))
- DOCK4 (dedicator of cytokinesis 4)
- DTX4 (deltex E3 ubiquitin ligase 4)
- DYRK2 (dual specificity tyrosine phosphorylation regulated kinase 2)
- ECI2 (enoyl-CoA delta isomerase 2)
- F11R (F11 receptor)
- FAM234B (family with sequence similarity 234 member B)
- FUCA1 (alpha-L-fucosidase 1)
- FZD2 (frizzled class receptor 2)
- GABRA4 (gamma-aminobutyric acid type A receptor subunit alpha4)
- GATA2 (GATA binding protein 2)
- GBA1LP (glucosylceramidase beta 1 like, pseudogene)
- GLS (glutaminase)
- GNS (glucosamine (N-acetyl)-6-sulfatase)
- GPR107 (G protein-coupled receptor 107)
- GPR65 (G protein-coupled receptor 65)
- GPSM2 (G protein signaling modulator 2)
- GSDME (gasdermin E)
- H3C6 (H3 clustered histone 6)
- HBB (hemoglobin subunit beta)
- HERC5 (HECT and RLD domain containing E3 ubiquitin protein ligase 5)
- HLA-DOA (major histocompatibility complex, class II, DO alpha)
- HLA-DPB1 (major histocompatibility complex, class II, DP beta 1)
- HMGN5 (high mobility group nucleosome binding domain 5)
- HOOK2 (hook microtubule tethering protein 2)
- HOXD1 (homeobox D1)
- HRH1 (histamine receptor H1)
- KIF5C (kinesin family member 5C)
- KIR2DL4 (killer cell immunoglobulin like receptor, two Ig domains and long cytoplasmic tail 4)
- KRT2 (keratin 2)
- LHFPL6 (LHFPL tetraspan subfamily member 6)
- LOC100131510
- MAGED2 (MAGE family member D2)
- MARCKS (myristoylated alanine rich protein kinase C substrate)
- MBNL2 (muscleblind like splicing regulator 2)
- MEF2C (myocyte enhancer factor 2C)
- MINDY1 (MINDY lysine 48 deubiquitinase 1)
- MIPEP (mitochondrial intermediate peptidase)
- MPV17 (mitochondrial inner membrane protein MPV17)
- MPZL1 (myelin protein zero like 1)
- MYH10 (myosin heavy chain 10)
- MYH14 (myosin heavy chain 14)
- MYO19 (myosin XIX)
- NCAM1 (neural cell adhesion molecule 1)
- NTNG1 (netrin G1)
- OR10J1 (olfactory receptor family 10 subfamily J member 1)
- OSBPL3 (oxysterol binding protein like 3)
- PCNX2 (pecanex 2)
- PFKM (phosphofructokinase, muscle)
- PLA2G4A (phospholipase A2 group IVA)
- PPFIBP1 (PPFIB scaffold protein 1)
- PPIP5K1 (diphosphoinositol pentakisphosphate kinase 1)
- PPP1R7 (protein phosphatase 1 regulatory subunit 7)
- PRKACB (protein kinase cAMP-activated catalytic subunit beta)
- PSG9 (pregnancy specific beta-1-glycoprotein 9)
- RAB33B (RAB33B, member RAS oncogene family)
- RECK (reversion inducing cysteine rich protein with kazal motifs)
- RFK (riboflavin kinase)
- RNGTT (RNA guanylyltransferase and 5'-phosphatase)
- RPS11 (ribosomal protein S11)
- RPS4Y1 (ribosomal protein S4 Y-linked 1)
- SAPCD1 (suppressor APC domain containing 1)
- SATB1 (SATB homeobox 1)
- SCAMP1 (secretory carrier membrane protein 1)
- SCD5 (stearoyl-CoA desaturase 5)
- SDC2 (syndecan 2)
- SH2D1A (SH2 domain containing 1A)
- SLC37A4 (solute carrier family 37 member 4)
- SNAP23 (synaptosome associated protein 23)
- SP1 (Sp1 transcription factor)
- SPR (sepiapterin reductase)
- ST6GALNAC4 (ST6 N-acetylgalactosaminide alpha-2,6-sialyltransferase 4)
- TCN1 (transcobalamin 1)
- TFAP4 (transcription factor AP-4)
- TFDP2 (transcription factor Dp-2)
- TFEC (transcription factor EC)
- TPD52L1 (TPD52 like 1)
- TRIM9 (tripartite motif containing 9)
- TSC22D3 (TSC22 domain family member 3)
- TUBA4B (tubulin alpha 4b)
- TUFT1 (tuftelin 1)
- YLPM1 (YLP motif containing 1)
- ZNF136 (zinc finger protein 136)
- ZNF419 (zinc finger protein 419)

Decreased expression (98):
- ACOT9 (acyl-CoA thioesterase 9)
- ACTR8 (actin related protein 8)
- ADGRE5 (adhesion G protein-coupled receptor E5)
- ADI1 (acireductone dioxygenase 1)
- ANKFY1 (ankyrin repeat and FYVE domain containing 1)
- ANKRD11 (ankyrin repeat domain 11)
- APOBR (apolipoprotein B receptor)
- AVEN (apoptosis and caspase activation inhibitor)
- BAP1 (BRCA1 associated deubiquitinase 1)
- BCL7B (BAF chromatin remodeling complex subunit BCL7B)
- BMI1 (BMI1 proto-oncogene, polycomb ring finger)
- C21orf91 (chromosome 21 open reading frame 91)
- C3AR1 (complement C3a receptor 1)
- CAD (carbamoyl-phosphate synthetase 2, aspartate transcarbamylase, and dihydroorotase)
- CBL (Cbl proto-oncogene)
- CCL2 (C-C motif chemokine ligand 2)
- CD14 (CD14 molecule)
- CD33 (CD33 molecule)
- CEBPE (CCAAT enhancer binding protein epsilon)
- CHAC1 (ChaC glutathione specific gamma-glutamylcyclotransferase 1)
- CLASRP (CLK4 associating serine/arginine rich protein)
- CRIP1 (cysteine rich protein 1)
- DCUN1D2 (defective in cullin neddylation 1 domain containing 2)
- DECR2 (2,4-dienoyl-CoA reductase 2)
- DHRS3 (dehydrogenase/reductase 3)
- DNAAF2 (dynein axonemal assembly factor 2)
- DPP3 (dipeptidyl peptidase 3)
- ENDOG (endonuclease G)
- FAM174C (family with sequence similarity 174 member C)
- FANCF (FA complementation group F)
- FURIN (furin, paired basic amino acid cleaving enzyme)
- GNL2 (G protein nucleolar 2)
- H2BC12 (H2B clustered histone 12)
- H2BC12L (H2B clustered histone 12 like)
- KEAP1 (kelch like ECH associated protein 1)
- KIZ (kizuna centrosomal protein)
- LGALS9 (galectin 9)
- LILRB4 (leukocyte immunoglobulin like receptor B4)
- LTB (lymphotoxin beta)
- MAFG (MAF bZIP transcription factor G)
- MAGOHB (mago homolog B, exon junction complex subunit)
- MCM10 (minichromosome maintenance 10 replication initiation factor)
- MED17 (mediator complex subunit 17)
- MON1B (MON1 vesicular trafficking associated B)
- MRPL28 (mitochondrial ribosomal protein L28)
- MRPS34 (mitochondrial ribosomal protein S34)
- NCSTN (nicastrin)
- NDST2 (N-deacetylase and N-sulfotransferase 2)
- NFIC (nuclear factor I C)
- NFKBIA (NFKB inhibitor alpha)
- NRBP1 (nuclear receptor binding protein 1)
- NSMAF (neutral sphingomyelinase activation associated factor)
- NUDT15 (nudix hydrolase 15)
- ORC1 (origin recognition complex subunit 1)
- PANK4 (pantothenate kinase 4 (inactive))
- PCDHGB5 (protocadherin gamma subfamily B, 5)
- PCNT (pericentrin)
- PES1 (pescadillo ribosomal biogenesis factor 1)
- PIP5K1C (phosphatidylinositol-4-phosphate 5-kinase type 1 gamma)
- PLOD1 (procollagen-lysine,2-oxoglutarate 5-dioxygenase 1)
- POLA2 (DNA polymerase alpha 2, accessory subunit)
- PPAN (peter pan homolog)
- PSMB10 (proteasome 20S subunit beta 10)
- PTER (phosphotriesterase related)
- PTGES2 (prostaglandin E synthase 2)
- PUS1 (pseudouridine synthase 1)
- PUS7 (pseudouridine synthase 7)
- RAB3IL1 (RAB3A interacting protein like 1)
- RAB4B (RAB4B, member RAS oncogene family)
- RASSF1 (Ras association domain family member 1)
- RCL1 (RNA terminal phosphate cyclase like 1)
- RIC8A (RIC8 guanine nucleotide exchange factor A)
- SCO2 (synthesis of cytochrome C oxidase 2)
- SDC4 (syndecan 4)
- SLC12A7 (solute carrier family 12 member 7)
- SLC25A22 (solute carrier family 25 member 22)
- SLCO4A1 (solute carrier organic anion transporter family member 4A1)
- SMARCB1 (SWI/SNF related BAF chromatin remodeling complex subunit B1)
- SSNA1 (SS nuclear autoantigen 1)
- SUPT3H (SPT3 homolog, SAGA and STAGA complex component)
- TGFBRAP1 (transforming growth factor beta receptor associated protein 1)
- TMBIM4 (transmembrane BAX inhibitor motif containing 4)
- TMEM39B (transmembrane protein 39B)
- TMUB2 (transmembrane and ubiquitin like domain containing 2)
- TNFSF14 (TNF superfamily member 14)
- TOE1 (target of EGR1, exonuclease)
- TRAPPC12 (trafficking protein particle complex subunit 12)
- TRIB3 (tribbles pseudokinase 3)
- TRIM25 (tripartite motif containing 25)
- TTC27 (tetratricopeptide repeat domain 27)
- URB2 (URB2 ribosome biogenesis homolog)
- VCPKMT (valosin containing protein lysine methyltransferase)
- VPS35L (VPS35 endosomal protein sorting factor like)
- VRK2 (VRK serine/threonine kinase 2)
- WDR13 (WD repeat domain 13)
- YARS2 (tyrosyl-tRNA synthetase 2)
- YRDC (yrdC N6-threonylcarbamoyltransferase domain containing)
- ZNF197 (zinc finger protein 197)
